Organism: Homo sapiens
Source: Enrichr library L1000 Kinase and GPCR Perturbations
Set type: genes differentially expressed after knockdown, knockout, mutation or overexpression of the named gene
Resource: https://clue.io/

Up-regulated or higher (300):
ACOXL, ADAM3A, ADAMTS7, ADGRF1, ADRA1A, AFAP1, AGBL3, AGO4, ALX3, ANKRD53, ANKRD7, ANP32CP, AP1M2, APBB1, APPL1, ARFGEF2, ARHGAP28, ASIC3, ATXN8OS, AVPR1A, B3GALT5, BAHD1, BARX2, BBS9, BCL2L13,
BET1L, BLTP3B, BMP8B, BORCS6, BPNT1, BTG4, BUD31, CABP2, CAPN10, CAPN11, CASP9, CAST, CCDC82, CCIN, CCR6, CCT6B, CD22, CDKN2D, CEMP1, CEP162, CEP41, CFAP68, CFTR, CHML, CHRNB1,
CHRNB3, CHRNB4, CLCA3P, CLIC2, COQ8B, CRX, CRYBA2, CRYBA4, CRYBG2, CSNK1E, CSNK1G1, CTAGE11P, CYLC1, CYLC2, CYP11A1, CYP19A1, CYP2U1, DDR1-DT, DENND2A, DENND6B, DERA, DHDDS, DLGAP4, DNAJC28, DRD3,
DSTYK, DVL1, EEF1G, EIF1B, EIF5B, EIF6, EPM2A, EXOC6B, FAM224A, FAU, FCGR1A, FETUB, FGF23, FLJ21369, FLT3LG, FNDC11, FRMPD1, FXR2, GALR2, GARNL3, GCM2, GDF9, GFM1, GFOD3P, GH2,
GHRHR, GLI2, GLP2R, GLRA1, GNA11, GPR135, GPR75, GPX5, GUCY2F, GUF1, H2AC18, H2AZ1, H3-4, HAND2, HEXA-AS1, HHLA2, HIC1, HLA-DRB4, HLA-DRB6, HPSE2, HR44, HSD3B2, HSPA1L, HTR7P1, IFNA2,
IFNA8, IFT74, IGH, INHA, INSL5, INSL6, IQCH, JAK3, KCNG1, KCNV2, KCTD17, KDSR, KERA, KISS1, KLF17P1, KLHL35, KLHL4, KLK15, KNL1, KRT8, LCOR, LHCGR, LILRB5, LIMD2, LINC00588,
LINC02249, LLPH, LOC100127886, LOC100130354, LOC100131825, LOC100287483, LOC100507284, LOC284244, LRIT1, LY6G6E, MAEA, MAG, MAGEC2, MAP3K14, MAPK8IP3, MAPRE3, MARCHF5, MATN1, MAU2, MBOAT7, MCF2L2, MECP2, MED16, MGC13053, MIP,
MMP20, MR1, MROH7, MROH9, MRTFA, MSI1, MTNR1A, MUSK, MYO15A, NAA35, NCOR2, NDUFAF7, NEK1, NHLH2, NR1I2, NR5A1, NRL, NRXN2, OR1E1, OR1F2P, OR2F1, OR3A1, OR7A17, OR7E19P, OSBPL7,
PACRG, PAPPA2, PAX4, PCDH11Y, PCDHGC3, PCNX2, PCSK6, PDE12, PDE6A, PDPK1, PHF20, PIK3R4, PLAC1, PLSCR2, POU1F1, POU6F2, PRKN, PRPS1L1, PSMB1, PTENP1, PTPRH, QTRT1, RAB40A, RAB9BP1, RAD21L1,
RBM12B-AS1, RBM34, REL, RFX3, RPL10, RPL8, RPS15A, RPS27A, RPS7, RUNX1, SAA3P, SARDH, SCAND1, SCAND2P, SCARB1, SCN11A, SCN7A, SHCBP1L, SIGLEC8, SLC22A13, SLC4A10, SMC5, SMG6, SMG7-AS1, SMR3A,
SNTG2, SOHLH2, SP3P, SPANXC, SPATA31F2P, SRC, SRD5A3, SRPX2, SULT1A2, SULT4A1, TACR1, TACR3, TAS2R7, TEX15, THTPA, TIGD6, TNNI3K, TNP2, TRDMT1, TRIO, TRIP11, TRNAU1AP, TRPC3, TRPC5, TRPV1,
TSBP1, TSKS, TTYH1, TXNRD1, UBC, UBE3A, VEGFC, VENTXP1, VPS9D1, WNT11, WNT6, ZCWPW1, ZIC4, ZNF137P, ZNF157, ZNF324, ZNF440, ZNF471, ZNF79, ZNF80, ZNF81, ZNF835, ZNF839, ZXDB, ZZEF1

Down-regulated or lower (300):
CHMP4A, PRDM10, PLCB2, TFAP4, PCDHGA1, TPT1, COG2, GP6, KRT33A, NOCT, TSPY1, POU3F4, MED27, REEP4, B4GALT3, POLR2C, TRAPPC9, ANK1, EHMT2, TOP3A, KRTAP5-9, FEV, TUBA1C, ACTG1, PPP1R3A,
PPP5C, AVPR1B, RTEL1, IDI2-AS1, GGT5, TOP2A, PODNL1, TAS2R16, PLCB1, PYGO1, FLT4, TAL1, RPL29, DMC1, CCDC40, MYEF2, KREMEN2, CPAP, ANGPT4, CNDP2, NEUROD4, CCNP, ASNSD1, COX6A2, TRIM10,
DDX46, FBXO21, EEA1, KYAT1, PRODH2, PRMT8, GUCA1B, CNGB3, GRM8, ELK4, IL21, H4C6, FGF16, OCM2, CASR, GDNF, APOL5, VAC14, TIMELESS, ONECUT1, P2RX2, AARS1, XIAP, POLE, DECR1,
YIPF1, HNRNPR, XYLB, CHD1L, C1orf159, SURF1, ABT1, IMPG2, RPN1, HNRNPA1, IL17A, PEPD, NRAP, TSPAN14, NR2E3, VPS45, UBR2, SLC1A7, WDR11, RPL18, PDS5A, KIR2DL4, RANBP17, RPS16, ACKR5,
CASP10, ALG6, FBXO40, KPNA1, HTR4, RUNX2, HECW1, ALOXE3, GRIP2, KCNH6, CHRNA4, POLR1D, STIL, HCRTR2, INCENP, KRT36, DYRK1A, TARBP2, EPHA5, ZNF41, SLC66A1, E2F1, GPR31, ZP2, SRSF7,
ASIC2, NCR1, SNX29, PRDM9, GPR19, LEMD3, ZNF384, RNF123, RAB40AL, OSM, PLCH1, DDX28, ADCY10, XYLT2, MBTPS2, HRH3, ID2B, SLC38A2, EDA, SIRT3, ZNF235, LMX1B, IP6K1, OR5I1, USP49,
FGF22, NUP205, GPR50, BUB3, FHIP2B, SCLY, MYO7B, GGA3, SPDEF, MYT1, NPPA, SLC5A4, TAS2R4, EEF2KMT, ZNF771, ASS1, AKAP11, DR1, KIR3DL1, LRRC75B, TMCO1, CNTN6, SLC30A5, RPS6, MTMR8,
NME1, TUBA1B, ADARB1, PYCR1, ARSB, STAU2, RBPJL, WDR62, DRICH1, TYW2, MYCNOS, ICMT, NPFFR1, PGGT1B, SARS2, THAP11, TRMO, KIR2DL1, ZNF236, KRT84, ASIC1, KRT83, H2BC3, KIR2DS3, GSN-AS1,
NUS1P3, GUCY1B2, BUB1, SIKE1, RPS28, RPL34, RHO, DSCR4, CACNG5, RIT2, ARHGAP33, COX10, KIR2DS5, FLRT1, LMAN1L, FAM13C, FRMD8, RNF185, SLC66A3, TLL2, SPOUT1, MYBPC3, N4BP2L2-IT2, HOXD9, CHRNE,
RPL3, TAF4, PPIA, SPHK2, AKAP5, SEC14L4, DOK3, UTY, KIR2DS2, PPP1R8, CCDC144A, FAM153A, TSPAN9, KIR2DL5A, PRSS53, LRTM1, ZNF142, ADAM20, ZNF460, CEP97, SCAMP5, GRM7, ASIP, ATP6V0A2, CCDC33,
COA7, THPO, PARP2, PKM, RPL17, RACGAP1, LOC80054, USP22, RBMY2FP, CSK, MYOZ3, HNF1A, RIMS2, ADRA1B, CDADC1, CYP2A13, GATA1, EIF4G2, DDX11, OR2S2, TTC13, PHLDB1, MUC8, PIK3R2, CDC5L,
HMGXB3, ZNF362, ARHGEF12, TP53I11, IL18RAP, SLC39A9, METTL2B, KIF25, NR6A1, H4C13, HTATSF1, RNGTT, ZNF821, FOXL1, UTP18, SLC5A2, OPRM1, FLJ11710, GJA9, HPS1, OR12D2, KRTAP4-7, LOC100130331, PRO2964, KIR3DL3

Gene set: RYK knockdown 96h MCF7
